Lower Frontal Tdp-43 Q331K GSE99354 1
Mus musculus, Enrichr library RNAseq Automatic GEO Signatures Mouse

Study: GSE99354
Set type: genes differentially expressed between conditions of a GEO RNA-seq study

Up-regulated or higher (250):
Aup1, Ackr1, Bola2, Fcgr3, Slc9a5, Bok, Mst1, Nek8, Grin2c, Amigo3, Gpr160, Slc27a1, Il12a, Nvl, Scarf1, Mylk, Bsn, Lamb2, Endog, Fbf1, Trim9, Prkg2, Tead2, Hck, Amot,
Mrps35, Rgs5, AI661453, Igsf6, Mocos, Mblac1, Gba1, Bmp1, Ms4a6d, Atp13a2, Tmt1a3, Slc38a5, Col4a1, Hrct1, Ptp4a3, Nsun7, Nherf4, Csf1r, Eng, Tagln2, Plcb2, Olfm5, Ampd3, Fbn2, Tgfb1i1,
Tifab, Cyfip1, Bcam, Tnfrsf14, Sipa1, Ptpn13, Eme2, Akap13, Palld, Ccdc9b, Myo9b, Mfap2, Adgre5, Rtn2, Abca7, Vamp5, Phactr2, Mmp28, Smox, Myo1c, FUT10, Fam174c, Tmem94, Pxn, Myl12a,
Gcat, Fcgrt, Il1rl2, Myl9, Epor, Cbs, Lgals1, Rin1, Slc7a2, Itpkb, Parp6, Pglyrp1, Rnase4, Gsdmd, Slc11a1, Cpq, Vsir, Cdc42bpg, Tmem119, Acadvl, Tmem259, Fbxw23, Aif1, Agpat2, Col4a2,
Gm21778, Tgfb2, Mapkapk3, Rogdi, Rnh1, Pnkp, Medag, Sst, Ptprn, Arhgap33, Qrfpr, Igfbp7, Trpm1, Fam193b, Lamc3, Agt, Egfl6, Igfbp2, Mmd2, Rlbp1, Gp1bb, Ano6, Oplah, Limd2, Csf3r,
Chi3l1, Carmil3, Pex16, Tmem176a, Arhgap45, Hspg2, Tor4a, Trip6, Sirt6, Tex261, C1qc, Pitpnm2, Aspg, Stk36, Ucp2, Clmp, Srarp, Stard3, D2hgdh, Chst14, Msn, Czib, Plch2, Gm43089, Cd68,
Phka1, Tmem86b, Cyp2d22, Fcgr2b, Ddi2, Siglece, Dnal4, Grap, Selenow, Rgl2, Eln, Scrg1, Irf3, Pik3cg, Nt5dc3, Smpd2, Slc19a3, Kank3, Llgl2, Als2cl, Trim43a, Sack1h, Zfp268, Pgghg, Mapk12,
Plod3, Nsmf, Npy, Itgb5, Vcam1, Tmem37, 4930431P19Rik, Gm10134, Tmem176b, Slc35h1, Hs1bp3, Plxnb2, Stk38, Isyna1, Gm7061, P3h3, Synrg, Eva1b, Gipc1, Lilra5, Otos, Clec5a, Klf14, Ranbp3l, Gm38356,
Pear1, Cfap69, Col7a1, Pld4, Sh2b3, Gas2l1, AI464131, Colgalt2, Gm2a, Src, Usp10, Lims2, Disp3, Shisa6, Ring1, Higd1b, Rhobtb1, Adam15, Ntng2, Aqp4, Hsf1, 6430548M08Rik, Ptrh1, A4galt, Col10a1,
Adora2b, Yap1, Gja1, Pdgfra, Epha10, Mtmr11, Etv4, Tanc1, Ecm1, Inpp5d, Lipg, Cd248, Ncan, Trim30b, Ltbr, Stab1, St6galnac2, Arl11, Ddx39b, Ccr2, Grn, Tln1, Prss57, Chst1, Mroh3

Down-regulated or lower (250):
1700048O20Rik 2310009B15Rik 4930447C04Rik 4930524B15Rik 4933424G06Rik A230052G05Rik A830082N09Rik A930017M01Rik AA986860 Dcc Acad8 Acox1 Actr1a Adam21 Adgrb3 Adgrg6 Agbl4 AI597479 Akap9 Ano3 Arhgap15 Arhgef9 Armc7 Armc8 Asah2
Atad1 Atf2 Atl2 AW554918 B230307C23Rik Birc6 Brcc3 C9orf72 Casp8ap2 Ccdc148 Cdh18 Cdh7 Cdh8 Cep15 Cep295 Cep350 Cfl2 Chmp1b2 Chrna4 Chsy3 Clcn5 Clip4 Cntn1 Cntnap2 Coq10b
Crebrf Crnkl1 Ctdspl2 Cttnbp2 Cul1 Cyp4a31 Dmd Dnajc13 Drc5 Dus2 Dynlt3 Dzank1 Edil3 Eny2 Epyc Erbb4 Esrrg Esyt3 Etaa1 F8 Fgf12 Fhip1b Fosl1 Foxp2 Fpr1
Rufy3 Gabrg3 Gad1 Galntl6 Gid4 Gjd2 Glrx2 Gm13416 Gm14416 Gm21769 Gm44954 Gm527 Gm5466 Gnl3l Gstm7 Gucy1a1 Hapstr1 Has1 Herpud2 Hfm1 Hif1a Hprt1 Ica1 Ifit1bl1 Iqcb1
Itfg1 Jade1 Jmy Jph1 Kcnab1 Kcnq1 Kifap3 Klhl11 Klhl24 Larp4 Lig4 Lin54 Lpl Lrig2 Lrp1b Lrrc4c Lsamp Magee1 Man1a2 Man2a1 Pcm1 Meis2 Mims1 Mrpl1 Msh2
Msra Mtrf1 Mttp Myo18b Mypn Nanos2 Ncam2 Nek1 Nkx1-2 Nol8 Npy1r Nrg3 Nrxn3 Nsun3 Nub1 Nucks1 Nucleolin Nup133 Nup155 Ociad1 Ola1 Or2ak4 Oser1 Otx1 Ovgp1
Paip2b Pak5 Pcdh10 Pcdh11x Pcdh9 Pfkfb2 Phyh Pigk Pir Pitrm1 Pkib Pnrc1 Pold4 Polr1f Ppat Ppm1a Ppm1k Ppp1r21 Ppp1r7 Ppp3r1 Prcd Prkacb Prkdc Prune2 Ptrh2
Rab5a Rab9b Ramac Ranbp6 Rec8 Rfc2 Rnmt RP23-220F20.2 Rprd1b Rps6ka5 Rragd Sbspon Scamp1 Scg5 Scn10a Sde2 Setd2 Sgtb Shh Sirt1 Skp1 Slc25a16 Smc3 Snrpb2 Sntg1
Sod2 Sp4 Spop Spty2d1 Stard4 Taf7 Tbpl1 Tceal1 Tceal6 Tcp10c Tdrd3 Tmem170b Tmem196 Tmem232 Tob1 Topors Tsc1 Tsc22d2 Tshz2 Tsn Ttc36 Ttll7 Uba5 Usp14 Vmn2r1
Wdr37 Wtap Wwox Wwp2 Xrn1 Zar1l Zbtb2 Zc3h12b Zcchc2 Zfp597 Zfp60 Zfp607b Zfp648 Zfp654 Zfp655 Zfp68 Zfp874a Zfp874b Zfp955b Zfp958 Zik1 Zkscan16 Zkscan3 Zmat2 Zrsr2
